Gene list: Cdk6 Direct Target Nup98-Fusion-Protein-Driven GSE134784 1
Species: Mus musculus
Database: Enrichr library RNAseq Automatic GEO Signatures Mouse
Study: GSE134784
Set type: genes differentially expressed between conditions of a GEO RNA-seq study

Up-regulated or higher (250):
Colgalt1, Hs2st1, Rcc1, Gsto1, Igf2bp3, Mfge8, Mecr, Lrpap1, Mgat4b, Gm5786, Mrps7, Angptl2, Tomm40, Fbxw8, Wdr36, Selenbp1, Mthfd1l, Aurkb, Mrpl28, Ncln, Nt5m, Mogs, Ide, Cope, Akr1a1,
Iqgap3, Klf4, Rrp1b, Banf1, Tuba1b, Pvr, Gstm4, Tbrg4, Ufc1, Timm50, Slc4a8, Cdk1, Tspo, Crtap, Haus4, Fermt3, Atic, Hmga1, Sh2d1b1, Oaf, Rcc2, Ncstn, Rab1b, Kctd17, Slc36a1,
Naa10, Arhgdia, Dlat, Plxnd1, St6galnac6, Snrpb, Mrpl54, Gpx3, Dglucy, Manba, Rasgrf2, Nt5dc2, Pld4, Emc1, Plbd2, Inf2, Tnfsf12, Zfp385a, Sumf1, Ppp2r5d, Lancl2, Nup62, Gm12070, Hpse, Gfus,
F10, Npm3, Abcb8, Lyl1, Itga6, Ctnnd1, Higd2a, Ergic1, Mif, Fbl-ps2, Cpsf4, Cryl1, Stom, Kcnab2, Gm11249, Isoc2a, Prrc1, Nucb1, Mmp19, Plpp2, Mydgf, Prpf19, H1f0, Eif4a1, Mrpl2,
Slc25a3, Heatr3, Bscl2, Lrrc59, Nans, Snd1, Stard3nl, Ctsz, Klhdc3, E2f1, Cyp4f16, Plod1, Galk1, Myo7a, Gm13456, Mrps2, Anapc11, Nckipsd, Ran, Rnh1, Ruvbl2, Tagln2, Psat1, Noc4l, Naga,
Cdk4, 2610318N02Rik, Mcm6, Prmt5, Shmt2, Il1r1, Tmem97, Gba1, Cox5b, Tubb5, Impdh2, Vac14, Slc75a1, Abhd11, Ndufb8, Ddost, Rpn2, Rgs10, Aph1a, Pigt, Nomo1, Srm, Aco2, Ext2, Dpy19l1,
Ap1s1, Prmt1, Cln6, Hdgf, Ctc1, Rnf126, Abca9, Sec61a1, Mzt2, Capn11, Pimreg, M6pr, Ssr4, Xlr3b, Slc25a5, Pes1, Stag3, Pa2g4, Ckm, Gm5620, Tmem147, Mrps28, Slc25a10, 2900026A02Rik, Isyna1,
Atp5f1b, Pycard, Ola1, Nhp2, Bckdha, Dpp9, Ptbp1, Fkbp1a, Phb2, Ldlrad3, Tmem109, Gm10221, Eya1, Cuta, Sdhc, Tpi-rs11, Tmbim1, Jpt2, Ndufs2, Ndufa10, Tm9sf4, Zc3hc1, Eif3b, Ahcy, Lrp5,
Fbxo6, Scarb1, Tamm41, Cyc1, Gm9127, Mfsd1, Phf19, Med16, Uhrf1, Eri3, Rasa4, Mt1, Poldip2, Sdhd, Atp5f1d, Ctsa, Idh3a, Arhgef10l, Apoc2l, Eif4a-ps4, Nup37, Plxnb2, Bri3bp, Gm8055, Phb1,
Hps1, Atp5f1a, Cdc20, Itga5, Ssr2, Echs1, Poldip3, Poc1a, Atp5mc2, Mrpl12, Ext1, Map3k20, Gusb, Trio, Gm5075, Tigar, Mcm3, Suv39h1, Hsp90ab1, Rapsn, Pmpca, Rab7b, Scd2, C1qbp, Csf1r

Down-regulated or lower (250):
Abhd2, Acap1, Ace, Adgrl2, Akap12, Alpl, Ankrd12, Apoe, Apol7e, Arhgap25, Arhgap5, Arid4b, As3mt, Asns, Atp1b2, Atp8a1, Atxn1, Axin2, Baz2b, Bcl11a, Bcl11b, Bcl6, Btg1, Btg2, C1galt1,
Ca1, Card6, Ccl5, Ccr3, Ccr5, Cd226, Cd24a, Cd300ld3, Cd300ld5, Cd3d, Cd7, Cd8b1, Cd96, Cecr2, Chit1, Chst15, Cirsr, Cma1, Csrp3, Ctla2a, Cyfip2, Cyp39a1, Cyp7b1, Cytip, Dapl1,
Ddit3, Dennd1b, Dennd3, Dock7, Dop1b, Ear1, Ear6, Ebf1, Ehd2, Eml5, Entpd5, Eomes, Erc1, Esco1, F2r, F2rl2, Fam110c, Fbxo11, Fbxo30, Frmd6, Fyn, Gabbr1, Gadd45a, Gata3, Gbp6,
Gbp8, Gm10175, Gm10778, Gm11914, Gm13340, Gm16409, Gm2163, Gm42669, Gm42927, Gm45038, Gnb4, Gpr12, Gprin3, Gzma, H2-T24, Hrh4, Hs3st1, Icos, Ifi27, Ifi27l2a, Ifitm10, Ighe, Ighv10-3, Ighv14-4, Ighv5-12,
Igkv8-18, Igll1, Il2ra, Iqsec1, Irf1, Irf4, Irf7, Itgax, Itpr2, Kctd12b, Kdm5b, Khdrbs3, Klhl4, Klra1, Klra4, Klra7, Klra8, Klra9, Klrb1a, Klrc2, Klrd1, Klre1, Klrg1, Kmt2e, Kras,
Krit1, Ldhd, Lef1, Lipg, Lrif1, Lrrc1, Lrrk2, Lrrn3, Luzp1, Lypd6b, Lysmd2, Manea, Map4k2, Map4k3, Mcoln3, Mcpt4, Mcpt8, Mgll, Miga1, Mrgprb1, mt-Nd3, Nedd9, Nefh, Nfat5, Nfia,
Niban3, Nrgn, Nsg2, Oasl1, Optn, Pacsin1, Pcmtd1, Perp, Phf21a, Pip5k1b, Plcl2, Plod2, Pmepa1, Pnrc1, Prg2, Prkca, Prkcb, Prkcq, Psg16, Ptprc, Pura, Rab4a, Rasgef1a, Rbpms, Rigi,
Rnf144a, Rnf19a, Rpgrip1, Rragd, Rrm2b, S1pr4, Samd3, Samd9l, Satb1, Scaper, Cd36, Septin1, Serpinb6b, Slain1, Slc25a53, Slc30a4, Slc37a3, Slco5a1, Slfn5, Smarca2, Sorcs2, Sp100, Sp140l2, Spib, St3gal6,
Stap1, Stat4, Stk17b, Syne2, Sytl2, Sytl3, Tcp11l2, Tdrp, Tgfbr3, Tjp1, Tmem140, Tmtc2, Tnfrsf19, Tnrc6b, Tpsb2, Trac, Trbc1, Trbc2, Treml4, Trgc2, Trim12a, Trim5, Trim56, Trip4, Trp53inp1,
Tspan13, Ttc39b, Ugcg, Usp32, Ust, Vcam1, Vill, Vpreb3, Wnt10a, Xaf1, Ythdc1, Ywhaq-ps3, Zbp1, Zeb1, Zfp429, Zfp595, Zfp597, Zfp608, Zfp738, Zfp748, Zfp758, Zfp959, Zmym2, Zmynd11, Zrsr2-ps1
